# BRD-K78930611_-666_MCF7_6.0_h_10.0_um

Organism: Homo sapiens
Source: Harmonizome dataset LINCS L1000 CMAP Signatures of Differentially Expressed Genes for Small Molecules
Set type: small molecule perturbation
Association: gene-small molecule associations by differential expression of gene following small molecule perturbation
Measurement: gene expression by L1000 assay

Increased expression (58):
1060P11.3 ADCY1 ANKRD10 ARMCX3 AZGP1 BCL11A CA2 CHAC1 CRIP1 EDN1 EIF5A ELANE ETS2 FABP4 FHL1 FOS FRZB GNPTAB GREM1 H1-2 H2BC12 H2BC12L H2BC21 H2BC5 H2BC8
HBB HBD HBE1 HSPA1A JUN LOC100505650 MAN1A1 MAP7 MT1M MXRA7 NPY NPY1R NRGN OPHN1 ORC1 PLPPR4 PON3 PRUNE2 QPCT RAB3B RAC2 SCG2 SESN1 SLC30A1 SLCO3A1
SPON1 SST STX1A TENT5C TGFBR3 TMEM158 TNFRSF11B TSPYL5

Decreased expression (41):
- WSB1 (WD repeat and SOCS box containing 1)
- AKAP13 (A-kinase anchoring protein 13)
- ALDH1A3 (aldehyde dehydrogenase 1 family member A3)
- TNFSF10 (TNF superfamily member 10)
- NFIB (nuclear factor I B)
- IFI27 (interferon alpha inducible protein 27)
- CD14 (CD14 molecule)
- WASHC4 (WASH complex subunit 4)
- TKT (transketolase)
- ZFAND5 (zinc finger AN1-type containing 5)
- CDA (cytidine deaminase)
- BST2 (bone marrow stromal cell antigen 2)
- TREM1 (triggering receptor expressed on myeloid cells 1)
- SLC19A2 (solute carrier family 19 member 2)
- MBP (myelin basic protein)
- CPNE3 (copine 3)
- CRYAB (crystallin alpha B)
- RBM47 (RNA binding motif protein 47)
- PPA1 (inorganic pyrophosphatase 1)
- PDZD2 (PDZ domain containing 2)
- CA12 (carbonic anhydrase 12)
- BASP1 (brain abundant membrane attached signal protein 1)
- TJP2 (tight junction protein 2)
- EHBP1 (EH domain binding protein 1)
- LPL (lipoprotein lipase)
- SPTLC2 (serine palmitoyltransferase long chain base subunit 2)
- GOLM1 (golgi membrane protein 1)
- PRKCD (protein kinase C delta)
- IMPA2 (inositol monophosphatase 2)
- ACOT9 (acyl-CoA thioesterase 9)
- IFI44L (interferon induced protein 44 like)
- INHBB (inhibin subunit beta B)
- UTP14A (UTP14A small subunit processome component)
- CDKN2A (cyclin dependent kinase inhibitor 2A)
- KCTD12 (potassium channel tetramerization domain containing 12)
- PI3 (peptidase inhibitor 3)
- NEDD4L (NEDD4 like E3 ubiquitin protein ligase)
- SPINK5 (serine peptidase inhibitor Kazal type 5)
- CYB5A (cytochrome b5 type A)
- PCM1 (pericentriolar material 1)
- ERBB2 (erb-b2 receptor tyrosine kinase 2)
